Gene list: CPC006 WSUDLCL2 6H-salermide-120.0
Species: Homo sapiens
Database: Enrichr library LINCS L1000 Chem Pert
Set type: genes differentially expressed after treatment with a drug or compound
Resource: https://clue.io/

Up-regulated or higher (119):
HUNK, ENPP1, P2RY14, CCL18, NCAPD2, OGT, IFNGR1, COPZ2, IDH3A, PPFIBP2, HSPG2, CEP76, C2CD5, ADCYAP1, ATF2, CPD, NPEPL1, IGF2R, FBXO9, CAPN1, ALMS1, PPIA, TBC1D1, RAD50, LUM,
EHBP1, C5, ABCD3, APEH, AP2S1, DENND1C, ITGA8, NRL, PPP3R1, NAV2, KIF18B, ANGPT2, PTPRJ, ABHD6, KAT8, ZNF83, ZNF91, NMT1, JUN, KIR3DL1, GABRB3, CUL5, ADH5, CDH3, HNF4G,
ALDH7A1, AURKA, ANKRD12, CEP104, CTSS, ODAD2, ATP5F1D, TLCD3A, CHD8, ISOC1, CYP2W1, PAX4, KLHL20, H2BC8, ARID5B, CD3E, UBE2C, ALG12, COPZ1, ASIC2, HOMER2, ITM2B, FGA, GCLC, PRDM16,
TAPBPL, PRCP, KRT5, TRIM13, CDC27, NEU2, AGL, CA14, CAPN10, ITCH, NRIP3, CBLL1, CCL25, BAP1, ELF5, AASS, ZNF821, EPHA3, WFDC8, C11orf71, RNGTT, PRDM10, P2RY2, DICER1, TAF1A,
PGGT1B, HUS1, ADCY9, DCAF11, SMYD3, ITGA4, CLIP1, ARFGAP1, DYSF, KIRREL1, RBCK1, ZXDB, CDC14B, ZNF148, CCND2, PDE4DIP, PLCE1, REEP4, CDK16

Down-regulated or lower (65):
- CHMP6 (charged multivesicular body protein 6)
- AKT3 (AKT serine/threonine kinase 3)
- ALOX5 (arachidonate 5-lipoxygenase)
- EGFR (epidermal growth factor receptor)
- CNPPD1 (cyclin Pas1/PHO80 domain containing 1)
- BCAN (brevican)
- IFNA2 (interferon alpha 2)
- C3 (complement C3)
- EED (embryonic ectoderm development)
- BPESC1 (blepharophimosis, epicanthus inversus and ptosis candidate 1)
- DUSP1 (dual specificity phosphatase 1)
- FOXN2 (forkhead box N2)
- IQGAP1 (IQ motif containing GTPase activating protein 1)
- ATXN7L1 (ataxin 7 like 1)
- CD24 (CD24 molecule)
- DOCK6 (dedicator of cytokinesis 6)
- TRIM23 (tripartite motif containing 23)
- EVA1B (eva-1 homolog B)
- NSUN5P1 (NSUN5 pseudogene 1)
- DCAF7 (DDB1 and CUL4 associated factor 7)
- ANAPC5 (anaphase promoting complex subunit 5)
- BRAP (BRCA1 associated protein)
- GNAT1 (G protein subunit alpha transducin 1)
- ADD3 (adducin 3)
- KDSR (3-ketodihydrosphingosine reductase)
- ALDOA (aldolase, fructose-bisphosphate A)
- PCM1 (pericentriolar material 1)
- ALDH3B1 (aldehyde dehydrogenase 3 family member B1)
- CCDC144A (coiled-coil domain containing 144A)
- ERN1 (endoplasmic reticulum to nucleus signaling 1)
- SESN1 (sestrin 1)
- PTK2 (protein tyrosine kinase 2)
- FMO2 (flavin containing dimethylaniline monoxygenase 2)
- PEA15 (proliferation and apoptosis adaptor protein 15)
- H2AC16 (H2A clustered histone 16)
- PTPRK (protein tyrosine phosphatase receptor type K)
- CYP2C9 (cytochrome P450 family 2 subfamily C member 9)
- HMGCS1 (3-hydroxy-3-methylglutaryl-CoA synthase 1)
- DYNLL1 (dynein light chain LC8-type 1)
- CD47 (CD47 molecule)
- HNRNPL (heterogeneous nuclear ribonucleoprotein L)
- CACYBP (calcyclin binding protein)
- PPIG (peptidylprolyl isomerase G)
- CEP135 (centrosomal protein 135)
- ZNF274 (zinc finger protein 274)
- GABBR2 (gamma-aminobutyric acid type B receptor subunit 2)
- CNNM3 (cyclin and CBS domain divalent metal cation transport mediator 3)
- ITFG1 (integrin alpha FG-GAP repeat containing 1)
- C6orf62 (chromosome 6 open reading frame 62)
- NYX (nyctalopin)
- ADGB (androglobin)
- EIF5B (eukaryotic translation initiation factor 5B)
- ADAMTS2 (ADAM metallopeptidase with thrombospondin type 1 motif 2)
- LPGAT1 (lysophosphatidylglycerol acyltransferase 1)
- DBI (diazepam binding inhibitor, acyl-CoA binding protein)
- CHEK2 (checkpoint kinase 2)
- ANO1 (anoctamin 1)
- TIMM22 (translocase of inner mitochondrial membrane 22)
- SFN (stratifin)
- COG7 (component of oligomeric golgi complex 7)
- FHL2 (four and a half LIM domains 2)
- SMAD3 (SMAD family member 3)
- CCL11 (C-C motif chemokine ligand 11)
- BHMT2 (betaine--homocysteine S-methyltransferase 2)
- CD320 (CD320 molecule)
